Gene set: Corneal Endothelial Slc4A11 Deficiency GSE142636 1
Species: Homo sapiens
Database: Enrichr library RNAseq Automatic GEO Signatures Human
Study: GSE142636
Set type: genes differentially expressed between conditions of a GEO RNA-seq study

Up-regulated or higher (250):
UBE2L6, PSME2, IFI16, IL18BP, DNPEP, PSMB9, CMPK2, PRKD2, PHGDH, IRF1, SPATS2L, DHX58, ZNFX1, IFITM1, HIRA, MCAM, BST2, CMTR1, AXL, OGFR, GPT2, WDFY1, PKD1P6, N4BP1, PDLIM1,
B2M, RIGI, PSMB8, ITPRIP, FZD10, ETV7, CCN1, APOBEC3G, GBP3, SECTM1, TRIM38, ZFYVE26, GBP4, GTPBP1, TRIM5, PARP9, PLEKHA4, EPSTI1, TRIM22, WARS1, IFI27, OAS3, CXCL16, SHMT2, CFB,
STING1, TRANK1, PARP6, TMEM268, STC2, MX1, SLC6A9, GBP1, ANPEP, NAMPT, DGLUCY, WNK4, FAM53B, GARS1, OAS2, CEBPB, ASNS, STAT1, VEGFA, SOCS1, CHAC1, TRIM21, BLTP3A, RBCK1, SLC1A4,
BDNF, HELZ2, MLKL, H1-0, SLC7A1, IFIT1, LGALS3BP, NOTCH1, HERC5, MFSD12, CD74, TMEM62, MVB12B, GIT1, MAP1B, APOL6, XPOT, RAB8A, DDIT4, USP18, RNF213, MTHFD2, ISG15, HERC6, TARS1,
HLA-E, TRIM14, MX2, SP110, MARS1, COMT, BTN3A1, NUPR1, GTPBP2, TMPRSS3, SESN2, IRF7, SLC16A1, SAMD9L, KLF6, PARP12, YEATS2, UVRAG, PML, APOL3, TRAFD1, ARHGAP27, LAMP3, PATL1, SLC7A5,
IFIT3, CALCOCO2, CEACAM1, PSMF1, TMEM229B, IFRD1, LAP3, BTN3A3, TREX1, XAF1, SARS1, C1R, ZCCHC2, TAP2, FBXO6, SLC1A5, SLC3A2, RNF149, NMI, DDX60L, SLC25A28, C6orf62, OTUD4, PRKCH, RUBCN,
PTGS2, AGTRAP, MYD88, OASL, PLSCR1, SLC15A3, NUB1, SHFL, CEBPG, PSMB10, LY6E, ADARB1, DSP, NT5C3A, JADE2, TDRD7, CDK18, PARP3, EPHA2, ADAR, INAVA, TCIRG1, APOL1, APOBEC3F, CUEDC1,
FMR1, BATF2, CARINH, IFIH1, CASP4, NAPA, DUSP5, MOV10, ETV6, CBS, EIF4EBP1, CD164, IFI30, HS3ST3B1, HLA-A, RBMS2, PSAT1, BTN3A2, HLA-B, RNF114, NUDT4, GBP2, ATP13A1, TENT5A, USP25,
ATF4, OPTN, ISG20, OAS1, VARS2, TAP1, SAMHD1, YARS1, UBA7, GSE1, ARHGEF28, ITPR3, PNPT1, PPM1K, TRIB3, CASP1, STAT2, DDIT3, TRIM69, ABCD1, SP100, PARD3, NLRC5, CARS1, PARP10,
INTS7, HLA-F, AGRN, MARCHF4, PARP14, JDP2, IFI44, APOL2, PDZD2, IFI35, PHACTR4, IFIT5, HLA-C, TMEM140, RSAD2, SAMD9, SPATA13, LURAP1L, DTX3L, MDK, MAX, IFIT2, PCK2, DAB2, UNC93B1

Down-regulated or lower (250):
NIFK, ERG, SPCS3, NEBL, STEAP4, LRRN1, OSTC, RP11-572P18.1, ZP4, COL1A2, MEGF10, RASSF2, AGO1, KDELR3, SLC9D1, GSTM3, HTRA1, SORL1, MACF1, PLEKHG5, RPL9P8, POLR2L, PRXL2A, PXDNL, TIPARP,
LTBP3, SETD7, SIAE, OST4, MATN2, HTR1D, ASB1, RPL5, SOCS3, COL4A4, COL26A1, PAPPA, EEF1A1, RGS5, HACD3, RPL7, MLC1, ACO1, PCDHGB7, MYLK, ATRN, LOXL1, NLRP1, RBP1, SPON1,
OLFML2B, COL4A3, CEMIP, PCP4, MEGF8, TPCN1, IDH2, COL8A2, TPST2, ERMP1, RPL3, ITGBL1, GTF2IP1, APLN, EEF1G, FAP, SLC35F3, PCSK6, TKT, MSI2, DNAJC10, MAL, TMEM204, TSPAN6, CDH3,
FABP5, CTNNB1, RPS16, APLP2, MMP24, SERINC5, GLS, GPRC5B, THBS2, TOMM6, PPIA, COL12A1, MT-CO3, POFUT4, FDPS, ZHX3, TIMP2, FAM20C, RFLNB, PIP5K1B, FLG, COL5A2, MGP, PRUNE2, EEF2,
SNHG32, COLEC12, ANKRD10, SRPX2, COLGALT2, MAGED1, C1QL1, FGF13, RPL7A, SUMF1, RPL10A, KCTD10, PCSK1N, CPNE3, GLT8D2, NTN1, AHNAK, SERPINF1, TMA7, ARRDC4, LXN, SDC4, SYTL4, CPXM1, CA12,
CLU, PTPRG, COTL1, SLC25A1, REXO2, CLSTN2, ALDH1A3, SERPINI1, SLC22A17, TTC3, MAGT1, WNT5A, B3GNT9, ST8SIA5, FAM168B, SMAD3, MMP2, CLEC11A, P4HA2, CERK, PDGFD, COL4A5, KIRREL1, CBX5, CHST6,
CA3, RPL23, SLC4A4, GTF2IP4, TSPAN11, LYRM4, MXRA8, ANGPTL7, SLC23A2, PDZRN3, LRP1, PCOLCE, METRN, DNAJC3, CMTM4, UNC119B, AKR1B1, NT5DC2, B3GNT7, SLC9A7, LUM, UGGT1, RPL22, MSMO1, PAQR8,
NTN4, AK5, HINT1, TMEM106C, RBM3, COL27A1, ANO6, IGFBP5, HEG1, BGN, EIF4B, DCN, PLXDC2, EIF3L, EMP2, MLEC, HMGCS1, MACROH2A1, PLTP, EFNA1, ATP2B4, STMP1, SLC16A2, VIM, ADGRA3,
TSN, INSIG1, PCYOX1, SERPINA3, CPD, IL13RA1, STC1, SLC25A6, MARCHF3, TAC1, GRHPR, CXADR, ORAI2, TEX2, RGS3, CDKN1C, PROS1, LRP4, TM7SF2, TPST1, LOXL2, RNASEK, MICAL2, MAN1C1, BACE1,
CTSK, PC, ALPL, LDLRAD3, NALCN, SERF2, RCN2, NBL1, SYT12, CD99L2, GALNT14, DSTYK, RARRES1, FGFRL1, RPL4, ZNF423, H2AZ2, COL8A1, GLCE, TMEM176B, KLHL36, ITGAV, HIF1A, ABCA3, AKR7A2
